Organism: Homo sapiens
Source: Enrichr library LINCS L1000 Chem Pert
Set type: genes differentially expressed after treatment with a drug or compound
Resource: https://clue.io/

Up-regulated or higher (110):
- AAMDC (adipogenesis associated Mth938 domain containing)
- ABCC6 (ATP binding cassette subfamily C member 6)
- ACKR3 (atypical chemokine receptor 3)
- AIF1 (allograft inflammatory factor 1)
- ALDH2 (aldehyde dehydrogenase 2 family member)
- ANXA9 (annexin A9)
- AQP3 (aquaporin 3 (Gill blood group))
- ARMCX1 (armadillo repeat containing X-linked 1)
- ATF3 (activating transcription factor 3)
- ATP2A3 (ATPase sarcoplasmic/endoplasmic reticulum Ca2+ transporting 3)
- ATP2B1 (ATPase plasma membrane Ca2+ transporting 1)
- AZGP1 (alpha-2-glycoprotein 1, zinc-binding)
- BCL11A (BCL11 transcription factor A)
- BCL6 (BCL6 transcription repressor)
- BEX4 (brain expressed X-linked 4)
- BPHL (biphenyl hydrolase like)
- BTG2 (BTG anti-proliferation factor 2)
- BTG3 (BTG anti-proliferation factor 3)
- C3 (complement C3)
- C3AR1 (complement C3a receptor 1)
- C5AR1 (complement C5a receptor 1)
- CA12 (carbonic anhydrase 12)
- CCL20 (C-C motif chemokine ligand 20)
- CD163 (CD163 molecule)
- CD37 (CD37 molecule)
- CD74 (CD74 molecule)
- CDKN1A (cyclin dependent kinase inhibitor 1A)
- CEBPA (CCAAT enhancer binding protein alpha)
- CES1 (carboxylesterase 1)
- CFB (complement factor B)
- CHI3L1 (chitinase 3 like 1)
- CHL1 (cell adhesion molecule L1 like)
- COL1A1 (collagen type I alpha 1 chain)
- COL1A2 (collagen type I alpha 2 chain)
- COL3A1 (collagen type III alpha 1 chain)
- COPA (coat protein complex I subunit alpha)
- CPE (carboxypeptidase E)
- CXADR (CXADR cell adhesion molecule)
- CXCL14 (C-X-C motif chemokine ligand 14)
- EFNA1 (ephrin A1)
- ENPP1 (ectonucleotide pyrophosphatase/phosphodiesterase 1)
- ENSA (endosulfine alpha)
- F13A1 (coagulation factor XIII A chain)
- FAM13A (family with sequence similarity 13 member A)
- FAM8A1 (family with sequence similarity 8 member A1)
- FCER1G (Fc epsilon receptor Ig)
- FOLR1 (folate receptor alpha)
- FOLR2 (folate receptor beta)
- FOXO4 (forkhead box O4)
- GLUL (glutamate-ammonia ligase)
- GOLGA8H (golgin A8 family member H)
- GOLT1B (golgi transport 1B)
- GPM6B (glycoprotein M6B)
- H1-2 (H1.2 linker histone, cluster member)
- H2AC6 (H2A clustered histone 6)
- H2BC12 (H2B clustered histone 12)
- H2BC12L (H2B clustered histone 12 like)
- H2BC21 (H2B clustered histone 21)
- H2BC5 (H2B clustered histone 5)
- H2BC6 (H2B clustered histone 6)
- H3C10 (H3 clustered histone 10)
- H4C8 (H4 clustered histone 8)
- KDR (kinase insert domain receptor)
- KLF9 (KLF transcription factor 9)
- LAMP2 (lysosome associated membrane protein 2)
- MARCHF6 (membrane associated ring-CH-type finger 6)
- MAST4 (microtubule associated serine/threonine kinase family member 4)
- MIR22HG (MIR22 host gene)
- MLLT11 (MLLT11 transcription factor 7 cofactor)
- MMD (monocyte to macrophage differentiation associated)
- MUC16 (mucin 16, cell surface associated)
- NELL2 (neural EGFL like 2)
- NSG1 (neuronal vesicle trafficking associated 1)
- PCK1 (phosphoenolpyruvate carboxykinase 1)
- PDCD4 (programmed cell death 4)
- PDZD2 (PDZ domain containing 2)
- PECAM1 (platelet and endothelial cell adhesion molecule 1)
- PER1 (period circadian regulator 1)
- PERP (p53 apoptosis effector related to PMP22)
- PLEK (pleckstrin)
- PLEKHB1 (pleckstrin homology domain containing B1)
- PLVAP (plasmalemma vesicle associated protein)
- PMAIP1 (phorbol-12-myristate-13-acetate-induced protein 1)
- PRKAR2B (protein kinase cAMP-dependent type II regulatory subunit beta)
- PSMD10 (proteasome 26S subunit, non-ATPase 10)
- PTN (pleiotrophin)
- PYCARD (PYD and CARD domain containing)
- RGCC (regulator of cell cycle)
- ROBO1 (roundabout guidance receptor 1)
- SELENBP1 (selenium binding protein 1)
- SELENOP (selenoprotein P)
- SERPINF1 (serpin family F member 1)
- SH3BP5 (SH3 domain binding protein 5)
- SRPRA (SRP receptor subunit alpha)
- STAB1 (stabilin 1)
- STK38L (serine/threonine kinase 38 like)
- THEMIS2 (thymocyte selection associated family member 2)
- TM7SF2 (transmembrane 7 superfamily member 2)
- TMEM259 (transmembrane protein 259)
- TMT1A (thiol methyltransferase 1A)
- TOB1 (transducer of ERBB2, 1)
- TRPS1 (transcriptional repressor GATA binding 1)
- TSC22D3 (TSC22 domain family member 3)
- TXNIP (thioredoxin interacting protein)
- TYROBP (transmembrane immune signaling adaptor TYROBP)
- UCP2 (uncoupling protein 2)
- VWA5A (von Willebrand factor A domain containing 5A)
- WIPI1 (WD repeat domain, phosphoinositide interacting 1)
- XBP1 (X-box binding protein 1)
- YPEL5 (yippee like 5)

Down-regulated or lower (79):
ADO AK4 ALCAM ALDH1A2 ALDH1A3 AMFR ANXA3 AP2B1 ARHGAP29 AXL BNIP3 CARD10 CAVIN1 CCND1 CCNF CD24 CD44 CDC20 CDK4 COTL1 CSE1L CYP1B1 DKK1 DPYSL2 EGR2
ENO1 ETV5 FGFR2 FGFR3 FLNB FOSL1 FSTL1 GALNT14 GATA3 GLDC GPRC5A HNRNPL HOXB7 HOXC6 HSPA8 IER3 IGFBP4 ITGB5 ITPR3 JPT1 KRT18 KRT19 LGALS1 LMNB1 LY6E
MALL MELK MGP MYBL2 MYOF NBL1 PHLDA1 PTMA RAD23B RANBP1 RRAS2 S100A2 S100A7 SEPTIN9 SERPINE2 SET SFN SLC3A1 SOAT1 SPOCK1 SPTBN1 SRSF6 TBL1XR1 TP53 TPM1
TUBB TYMS WWTR1 YWHAQ

Gene set: LJP006 BT20 24H-AZD-7762-10
